# CPC006 HA1E 24H-dexamethasone-10.0

Organism: Homo sapiens
Source: Enrichr library LINCS L1000 Chem Pert
Set type: genes differentially expressed after treatment with a drug or compound
Resource: https://clue.io/

Up-regulated or higher (65):
AAK1, ABCB6, ABCB9, ABI2, ANGPT2, APOE, ASGR2, AURKA, BCL6, BRCA2, BRD3OS, CD4, CDH3, CHD3, CPD, CRYGB, CRYGC, CXCR5, CYCS, DNMT1, DNTTIP2, DTL, DUSP7, EIF4B, ENSA,
EPHX2, EPS8L1, FLJ42627, FOXI1, FSD1, GNRHR, GTF2H2B, H2BC8, HSP90B1, HTR5A, ICAM2, IGHMBP2, IL16, ITGBL1, ITPR3, ITSN1, ITSN2, KRT5, LSM14A, MAP7D3, MARS1, MOCS2, NCAPD2, NPHP4, PAX4,
PHKA1, PRPF4, PSG3, RBKS, RNF167, SLC5A6, STUM, TBC1D1, TGFBR2, TIMM9, TNFRSF9, TRAM2, TRIM13, YME1L1, ZNF10

Down-regulated or lower (44):
- CALML4 (calmodulin like 4)
- CDKN2D (cyclin dependent kinase inhibitor 2D)
- MYO10 (myosin X)
- KCTD14 (potassium channel tetramerization domain containing 14)
- MAGEB2 (MAGE family member B2)
- SRCAP (Snf2 related CREBBP activator protein)
- APRT (adenine phosphoribosyltransferase)
- DRAM1 (DNA damage regulated autophagy modulator 1)
- CTRB2 (chymotrypsinogen B2)
- ATXN7L1 (ataxin 7 like 1)
- YME1L1 (YME1 like 1 ATPase)
- CXCR1 (C-X-C motif chemokine receptor 1)
- ARID1A (AT-rich interaction domain 1A)
- BHLHE40 (basic helix-loop-helix family member e40)
- EN1 (engrailed homeobox 1)
- GNAI2 (G protein subunit alpha i2)
- LDHC (lactate dehydrogenase C)
- VIPAS39 (VPS33B interacting protein, apical-basolateral polarity regulator, spe-39 homolog)
- ATG3 (autophagy related 3)
- FOXG1 (forkhead box G1)
- ERBIN (erbb2 interacting protein)
- NNT (nicotinamide nucleotide transhydrogenase)
- CYP2A7 (cytochrome P450 family 2 subfamily A member 7)
- CDH2 (cadherin 2)
- NALF2 (NALCN channel auxiliary factor 2)
- PPP2R5D (protein phosphatase 2 regulatory subunit B'delta)
- ALPK3 (alpha kinase 3)
- ARHGAP35 (Rho GTPase activating protein 35)
- DLG3 (discs large MAGUK scaffold protein 3)
- PTPN1 (protein tyrosine phosphatase non-receptor type 1)
- NUBP2 (NUBP iron-sulfur cluster assembly factor 2, cytosolic)
- ADSS2 (adenylosuccinate synthase 2)
- ESRP2 (epithelial splicing regulatory protein 2)
- HTR3A (5-hydroxytryptamine receptor 3A)
- ACACA (acetyl-CoA carboxylase alpha)
- CD7 (CD7 molecule)
- ADSL (adenylosuccinate lyase)
- PIN1P1 (peptidylprolyl cis/trans isomerase, NIMA-interacting 1 pseudogene 1)
- CALCB (calcitonin related polypeptide beta)
- DNAL4 (dynein axonemal light chain 4)
- CCL18 (C-C motif chemokine ligand 18)
- PTPRC (protein tyrosine phosphatase receptor type C)
- CSPG4 (chondroitin sulfate proteoglycan 4)
- AKT1 (AKT serine/threonine kinase 1)
